Phenothiazine-36 mg/kg in Corn Oil-Rat-Liver-1d
Rattus norvegicus, Enrichr library DrugMatrix

Set type: genes differentially expressed in rat or human cells and tissues after a compound
Resource: https://ntp.niehs.nih.gov/drugmatrix/

Up-regulated or higher (325):
Vtn Bcas2 Sod2 Cth Rpl18 Psma4 Hacl1 Akr1d1 Selenbp1 Farsb Depp1 Arpin Psma1 Fabp7 Pbld1 Fcgrt Grpel1 Mdh2 Tpt1 Auh Echdc1 Trappc6a C5h1orf210 Sec11c Fam111a
Pgrmc1 Atp6v1h Slc22a7 Mcee Hmox1 Hprt1 Asgr1 Trir Vps29 LOC679725 Gys2 Ndufb10 Churc1 Cops6 Cfi Ces1c Comt Atp5pb Sc5d Cuta Dmac1 Stat3 Pah Samm50 Tmem223
Slc25a20 Ppdpf Cops9 Trappc1 Col18a1 Gmppa Vnn1 Bsg Mrps23 Fh Cldn3 Ndufa5 Glyatl2 Apoa1 Ninj1 Psmd13 Rexo2 Ssna1 Tor1a Pacsin3 Nipsnap3a Acaa1b Ube2b H1f0 Slc25a3
Slc6a13 C1qbp Furin Atp6ap2 Cpn1 Dnajc3 Ssr2 Txndc15 Plau Gne Dhrs1 Lias Akr1a1 Ndufb5 Sec23b Ccs Micos10 RGD1565157 Copz1 Acyp1 UGT1A6 Arg1 Hibadh Mat1a Itpa
Shmt2 Gdf15 Hnrnpk C13h1orf115 Nqo1 Selenop Acox2 Hsd3b7 Psmc5 Hoga1 Rab29 Rack1 Nedd8 Derl1 Dpys Higd2a Rps11 Chchd6 Cd14 Tmt1a Kgd4 Mterf4 Mrpl17 Mrps31 Pold4
Gchfr Hpn Ephx1 Baat Afg3l2 Psmb3 Gadd45a Mrps25 Comtd1 Itih4 Mrfap1 Psma6 Orm1 Emc3 Cyp2a2 Rab11a Plekhb1 Mtarc2 Ptgr1 Pmpca Adrm1 Cideb Ung Rps19 Mvk
Txn1 Spcs3 Atp5mc2 Timm23 Anapc5 Sdf2l1 Eif4ebp1 Bri3 Dio1 Cox7a2l Adh1c Rpl23 Mrpl53 Hsd17b2 Abhd14b Slc38a3 Hadhb Cox5a RGD1561181 Rpsa Atp5mc1 Lamtor2 Cnpy3 Dlc1 Pgk1
Gadd45gip1 Mpst Tuba1b Ca5a Ndufa3 Pdk2 Fads2 Acaa2 Herpud1 Mif SULT1C1 C1s Cyp1a2 Usp5 Immt Slc25a10 Dram2 Tst Tprg1l Gphra Fgb Atp5f1d Rps10 Cyb5a Cpne8
C4bpa Ctsd Scp2 Rdh7 Pgam1 Cars1 Rex1bd Fmo1 Slc22a1 Cela1 Clu Mbl1 Serpina3n Coq7 Sec11a RGD1564906 Lrp11 Trap1 Stard10 Slc2a2 Akr7a3 Asgr2 Pigr Serpina3c Pkp2
Msrb1 Decr1 Copb2 Cdo1 Isyna1 Itih3 Masp2 Upb1 Tmem97 Psmd3 Babam2 Sephs1 Mrpl16 Pcolce Lamtor4 Ndufs7 Cdc42 Ehhadh Copz2 Prxl2b Psmb7 A2m Cisd3 Lrpprc F10
Mrps35 Enpp2 Selenow Adi1 Tmem205 Cpt1a Nme2 C5h1orf50 Acat1 Gjb1 Smim14 Tmem14c Fam32a Mgmt Psme2 Gtf2b Pcyt2 Jade1 Idh3g Tyrobp Slc37a4 Proc Rnd2 Adh4 Sod1
Nupr1 Pfkfb1 Prdx1 Vrk3 Ndufb8 Nipsnap1 Fads1 Cisd1 Fahd2a Tarbp2 Tfg Gsta2 Psmc1 Hcfc1r1 Timm13 Gstm1 Tcea3 Pdia3 Csad Ubl4a Mlycd Plg Ak3 Acadm Ubxn6
Mrps24 Lcat Dcxr Rpl39 Stap2 Ndufs2 Cp Acadvl HSD3B P4hb Cyp8b1 Pcca Atp6v1f Lcn2 Serpina10 Slc27a2 Rnf130 Park7 Ppp2r1b Fmo5 Fcna Commd5 Msmo1 Cxcl1 Naxe

Down-regulated or lower (275):
Tent2, Fbp1, Perp, Abtb2, Tmed9, Myh9, Cyp51, Mpnd, Sar1b, Prodh2, Psma5, Gclc, Capn15, Akr1c14, Tm9sf2, LOC302085, Glul, Akap4, Adora3, Rpl6, Nfib, Znrf1, Canx, Alcam, Prph,
Phb2, Phlda3, Pttg1ip, Rpl32, Gk, Hal, Psme1, G0s2, Ankrd13c, Hrg, Ctdsp1, Pxmp2, Pdlim1, Sccpdh, C3, Cd74, Cyp2c6, Map2k5, LOC100125365, Popdc2, Azgp1, Fabp1, Abcb11, Prelid1, Osgin1,
Hmgcs1, Dapk1, Hspe1, Cmbl, Rrp7a, Ugt2b15, Cyp2c11, Tmed7, Cd8b, Mal2, Rnase4, Mfsd2a, Ccdc126, Dpyd, Katnbl1, Inhbe, LOC682398, S100a16, Snrnp25, Fbxo7, Rbm8a, Nptxr, Ethe1, Smad5, Gnmt,
Mvd, Cavin3, Ier2, Cox7b, Ldha, Cdkn1a, Apoa5, Pecr, Abcc2, Smpd1, Rpl29, Sert1, Cdc50a, Tat, Rpl10a, Ltbp4, Pabir1, Cyp4f6, Mrpl15, Kcna2, Lactb2, Esd, Atp6v0b, Hmgcr, C17h6orf62-ps1,
Irf7, Hadh, Ibsp, Fez2, Nudt4, G6pc1, Cyp2c22, Hsbp1, Tm4sf4, Use1, Dnase1l3, Slpi, Pklr, Ltap1, Mgat4b, Rida, Eif4a1, Eif4g2, Ubl3, Plpp3, Fasn, RT1-Da, Rps6, Sptbn1, Acly,
Selenof, Wbp1l, Mapk6, Nrep, Ugp2, Pgap6, Sumo3, Sparc, Notch2, Cxcl12, Pon2, Snw1, Gda, Fbxw5, Ammecr1l, C9, Bmal1, Eef2, Nlgn2, Hspb3, Grhpr, Cyp3a23-3a1, Uqcrh, Secisbp2l, CES5,
Insig2, Gck, Acta2, Serpini2, Clpx, Hspa8, Hmga2, Ppp1r3c, Gbe1, Vps51, Gnpnat1, Slc39a8, Ephx2, Rps17, Alb, Stac3, Sub1, Mrps5, Isca2, Otc, Srd5a1, LOC120101643, Retsat, Apoa2, Ghdc,
Rpl12, Zfp354a, Lage3, Ugdh, Commd6, Enpep, Slc25a30, Plk2, Apoc1, Cyp7a1, Sult2a1, Ldhal1, Faap24, Serf2, Slc25a25, Lipc, Acox1, Insyn1, C18h18orf32, Mpc1, Avpr1a, Napa, Mtarc1, Nrbp2, Cyp3a18,
Pkdcc, Zfp36l1, Pck1, Hspa5, Maob, Peli1, Rnaset2, Dusp2, Csrp1, Rps20, Ca3, Sult1a1, Aldh3a2, C1qb, Asic3, Tfrc, Helz2, Etfb, Dusp3, Atp5mc3, C4bpb, Eci3, Gc, Eif5, Slc40a1,
Gsta3, Nr0b2, Tcp1, Nr1h4, Cpb2, Sdf4, Ccl6, Rps3a, Glod5, Mxd4, Pon1, Idi1, Tmem150a, Sult1e1, Cyp2e1, Tsku, Cyp2f4, Aox1, Psmd2, Nfe2l2, Hp, RGD1309362, Apoe, Slco2b1, Timm10,
Aldh6a1, Rbp1, Acsl1, Dgat2, Sephs2, C2, Nit2, Ftcd, Fth1, Pts, Sqor, Pnrc1, Gckr, Rpl10, Sypl1, Crem, Plaat3, Rarres2, Banf1, Usp3, Serping1, Amfr, Mgat3, Serpina3m, Dstn
